Organism: Homo sapiens
Source: Enrichr library LINCS L1000 Chem Pert
Set type: genes differentially expressed after treatment with a drug or compound
Resource: https://clue.io/

Up-regulated or higher (144):
- COL8A2 (collagen type VIII alpha 2 chain)
- CACYBP (calcyclin binding protein)
- FAIM (Fas apoptotic inhibitory molecule)
- DPM2 (dolichyl-phosphate mannosyltransferase subunit 2, regulatory)
- COX16 (cytochrome c oxidase assembly factor COX16)
- C5 (complement C5)
- FOXF1 (forkhead box F1)
- CD40 (CD40 molecule)
- CALU (calumenin)
- HEMK1 (HemK methyltransferase 1, mitochondrial release factors N(5)-glutamine)
- DAP (death associated protein)
- EPN2 (epsin 2)
- AP3S2 (adaptor related protein complex 3 subunit sigma 2)
- EP400 (E1A binding protein p400)
- CRTAC1 (cartilage acidic protein 1)
- ARID1A (AT-rich interaction domain 1A)
- STXBP2 (syntaxin binding protein 2)
- CEP164 (centrosomal protein 164)
- CACNG5 (calcium voltage-gated channel auxiliary subunit gamma 5)
- CAMK2B (calcium/calmodulin dependent protein kinase II beta)
- CRISP1 (cysteine rich secretory protein 1)
- HSD17B11 (hydroxysteroid 17-beta dehydrogenase 11)
- PLS1 (plastin 1)
- ZNF839 (zinc finger protein 839)
- CACNG4 (calcium voltage-gated channel auxiliary subunit gamma 4)
- SNCA (synuclein alpha)
- CLPX (caseinolytic mitochondrial matrix peptidase chaperone subunit X)
- DICER1 (dicer 1, ribonuclease III)
- CTSB (cathepsin B)
- EZH1 (enhancer of zeste 1 polycomb repressive complex 2 subunit)
- RPA2 (replication protein A2)
- AMDHD2 (amidohydrolase domain containing 2)
- FOXC2 (forkhead box C2)
- IFNA2 (interferon alpha 2)
- MAIP1 (matrix AAA peptidase interacting protein 1)
- EIF1AX (eukaryotic translation initiation factor 1A X-linked)
- HNRNPA3 (heterogeneous nuclear ribonucleoprotein A3)
- TAF1A (TATA-box binding protein associated factor, RNA polymerase I subunit A)
- ZXDB (zinc finger X-linked duplicated B)
- NAXD (NAD(P)HX dehydratase)
- ARHGAP33 (Rho GTPase activating protein 33)
- ABCA1 (ATP binding cassette subfamily A member 1)
- PTK2B (protein tyrosine kinase 2 beta)
- CNTN1 (contactin 1)
- GRID2 (glutamate ionotropic receptor delta type subunit 2)
- AKR1C2 (aldo-keto reductase family 1 member C2)
- ASMTL (acetylserotonin O-methyltransferase like)
- UBQLN2 (ubiquilin 2)
- EDEM2 (ER degradation enhancing alpha-mannosidase like protein 2)
- CCDC144A (coiled-coil domain containing 144A)
- DNMT3L (DNA methyltransferase 3 like)
- CARMIL1 (capping protein regulator and myosin 1 linker 1)
- APOE (apolipoprotein E)
- CBFA2T2 (CBFA2/RUNX1 partner transcriptional co-repressor 2)
- ARID5B (AT-rich interaction domain 5B)
- DNAJC6 (DnaJ heat shock protein family (Hsp40) member C6)
- ZWINT (ZW10 interacting kinetochore protein)
- ADAMTS7 (ADAM metallopeptidase with thrombospondin type 1 motif 7)
- CFP (complement factor properdin)
- CHRDL1 (chordin like 1)
- HECA (HECA ribonucleoprotein granule regulator)
- CLCNKB (chloride voltage-gated channel Kb)
- ATP11B (ATPase phospholipid transporting 11B (putative))
- ADCY2 (adenylate cyclase 2)
- ERBB3 (erb-b2 receptor tyrosine kinase 3)
- ZNF783 (zinc finger protein 783)
- FBXL12 (F-box and leucine rich repeat protein 12)
- GDI2 (GDP dissociation inhibitor 2)
- CAV2 (caveolin 2)
- DTL (denticleless E3 ubiquitin protein ligase adapter)
- BHLHE40 (basic helix-loop-helix family member e40)
- ADCYAP1 (adenylate cyclase activating polypeptide 1)
- CFH (complement factor H)
- INVS (inversin)
- ZNHIT2 (zinc finger HIT-type containing 2)
- SMC1A (structural maintenance of chromosomes 1A)
- PRKAR1A (protein kinase cAMP-dependent type I regulatory subunit alpha)
- STK10 (serine/threonine kinase 10)
- POLR1HASP (POLR1H antisense, pseudogene)
- PTGDR (prostaglandin D2 receptor)
- GUF1 (GTP binding elongation factor GUF1)
- ERAP1 (endoplasmic reticulum aminopeptidase 1)
- DLGAP4 (DLG associated protein 4)
- C2CD5 (C2 calcium dependent domain containing 5)
- ZNF287 (zinc finger protein 287)
- CEP104 (centrosomal protein 104)
- TRIM13 (tripartite motif containing 13)
- EN1 (engrailed homeobox 1)
- ELF5 (E74 like ETS transcription factor 5)
- CDHR1 (cadherin related family member 1)
- PWP1 (PWP1 homolog, endonuclein)
- BATF (basic leucine zipper ATF-like transcription factor)
- CYLD (CYLD lysine 63 deubiquitinase)
- PPP2R5D (protein phosphatase 2 regulatory subunit B'delta)
- ZWILCH (zwilch kinetochore protein)
- CPD (carboxypeptidase D)
- CBLL1 (Cbl proto-oncogene like 1)
- ARHGAP35 (Rho GTPase activating protein 35)
- JUN (Jun proto-oncogene, AP-1 transcription factor subunit)
- ASRGL1 (asparaginase and isoaspartyl peptidase 1)
- IRS4 (insulin receptor substrate 4)
- CYP2E1 (cytochrome P450 family 2 subfamily E member 1)
- ZRSR2 (zinc finger CCCH-type, RNA binding motif and serine/arginine rich 2)
- EI24 (EI24 autophagy associated transmembrane protein)
- AMACR (alpha-methylacyl-CoA racemase)
- JPT2 (Jupiter microtubule associated homolog 2)
- NXT1 (nuclear transport factor 2 like export factor 1)
- HCRTR2 (hypocretin receptor 2)
- APEH (acylaminoacyl-peptide hydrolase)
- DNAH9 (dynein axonemal heavy chain 9)
- FBLN1 (fibulin 1)
- GABRB3 (gamma-aminobutyric acid type A receptor subunit beta3)
- CCR9 (C-C motif chemokine receptor 9)
- MAU2 (MAU2 sister chromatid cohesion factor)
- ADH5 (alcohol dehydrogenase 5 (class III), chi polypeptide)
- CFLAR (CASP8 and FADD like apoptosis regulator)
- CEP76 (centrosomal protein 76)
- PNP (purine nucleoside phosphorylase)
- RNF34 (ring finger protein 34)
- DSG2 (desmoglein 2)
- PMM2 (phosphomannomutase 2)
- HNF4G (hepatocyte nuclear factor 4 gamma)
- RAD50 (RAD50 double strand break repair protein)
- ANKRD17 (ankyrin repeat domain 17)
- ZP2 (zona pellucida glycoprotein 2)
- BAG4 (BAG cochaperone 4)
- DYNC2LI1 (dynein cytoplasmic 2 light intermediate chain 1)
- ITGB6 (integrin subunit beta 6)
- ITGB5 (integrin subunit beta 5)
- SPAG7 (sperm associated antigen 7)
- CALM1 (calmodulin 1)
- CD44 (CD44 molecule (IN blood group))
- CDC14A (cell division cycle 14A)
- ZPBP (zona pellucida binding protein)
- GCFC2 (GC-rich sequence DNA-binding factor 2)
- ZXDC (ZXD family zinc finger C)
- FAM50A (family with sequence similarity 50 member A)
- PRKAG2 (protein kinase AMP-activated non-catalytic subunit gamma 2)
- REG1CP (regenerating family member 1 gamma, pseudogene)
- SLC27A3 (solute carrier family 27 member 3)
- ARHGAP12 (Rho GTPase activating protein 12)
- CCL25 (C-C motif chemokine ligand 25)
- USP14 (ubiquitin specific peptidase 14)
- AASS (aminoadipate-semialdehyde synthase)

Down-regulated or lower (100):
CYP2D6, ACTB, GUCA2B, GPX7, CAPN3, CDKL5, ADRB2, ANKRD12, CDC14A, DNASE1L1, ACTA1, PRAMEF12, AMD1, ADAMTS9, CENPA, GAS7, CTNNA1, NENF, FGF18, TSPAN3, TOR1A, GABPB1, CACNG1, FXYD3, LSR,
PTPRC, DUSP3, LAGE3, ATP8B4, DDX5, DUSP4, FERMT2, BCAR3, FLAD1, CD47, ADAM3A, SACK1E, PTPN21, ATOX1, MYL9, KIFBP, DBN1, FOLH1, ATP2B2, AMH, EFCAB14, ANKLE2, CLEC1B, PMS2P3, EED,
GUCY1A2, ARL1, ALDOA, CDH18, ST3GAL5, EIF4EBP1, RAB11B, ALAD, CCT5, SATB1, ATP6V1D, BTN3A1, FLJ11292, GNAS, CXCL2, CES3, ADGRE3, BCL6, ADAM5, CLSTN1, DCAKD, NIBAN1, ASB8, TIMM17B, APOA1,
JMJD6, PLEKHH3, PMS2P5, BACH1, C8A, PAFAH1B3, IKBKE, H2AC6, DDX27, DAXX, GFI1B, FOXG1, FRAT2, CD164, GTF2A1, TRAM2, DPY19L1, STAT5B, G6PC2, CD86, CNOT4, DLX4, NALF2, DEGS1, ABHD2

Gene list: CPC012 MCF7 24H-BRD-K98731749-10.0
